Set: CPC006 PC3 6H-nsc 95397-10.0
Species: Homo sapiens
Database: Enrichr library LINCS L1000 Chem Pert
Set type: genes differentially expressed after treatment with a drug or compound
Resource: https://clue.io/

Up-regulated or higher (43):
- ELL (elongation factor for RNA polymerase II)
- ARPC4 (actin related protein 2/3 complex subunit 4)
- ATP9A (ATPase phospholipid transporting 9A)
- ABCA1 (ATP binding cassette subfamily A member 1)
- CEP97 (centrosomal protein 97)
- APBB2 (amyloid beta precursor protein binding family B member 2)
- APMAP (adipocyte plasma membrane associated protein)
- ANK1 (ankyrin 1)
- AFF1 (ALF transcription elongation factor 1)
- AMDHD2 (amidohydrolase domain containing 2)
- IGHM (immunoglobulin heavy constant mu)
- GPR85 (G protein-coupled receptor 85)
- EP300 (EP300 lysine acetyltransferase)
- KCND3 (potassium voltage-gated channel subfamily D member 3)
- ANXA2P1 (annexin A2 pseudogene 1)
- ALDOB (aldolase, fructose-bisphosphate B)
- CENPN (centromere protein N)
- CDHR1 (cadherin related family member 1)
- C11ORF48
- PTK2B (protein tyrosine kinase 2 beta)
- CLN3 (CLN3 lysosomal/endosomal transmembrane protein, battenin)
- ATG3 (autophagy related 3)
- AKAP13 (A-kinase anchoring protein 13)
- CDC14B (cell division cycle 14B)
- ENPP1 (ectonucleotide pyrophosphatase/phosphodiesterase 1)
- MELK (maternal embryonic leucine zipper kinase)
- ARHGAP28 (Rho GTPase activating protein 28)
- DDB1 (damage specific DNA binding protein 1)
- CASKIN2 (CASK interacting protein 2)
- AMT (aminomethyltransferase)
- HLA-DRA (major histocompatibility complex, class II, DR alpha)
- WASHC3 (WASH complex subunit 3)
- ALDH18A1 (aldehyde dehydrogenase 18 family member A1)
- RPAP1 (RNA polymerase II associated protein 1)
- IL6ST (interleukin 6 cytokine family signal transducer)
- AMZ2 (archaelysin family metallopeptidase 2)
- AKAP8L (A-kinase anchoring protein 8 like)
- POLD4 (DNA polymerase delta 4, accessory subunit)
- FN1 (fibronectin 1)
- SYNGR3 (synaptogyrin 3)
- CD7 (CD7 molecule)
- HSPH1 (heat shock protein family H (Hsp110) member 1)
- ERLIN1 (ER lipid raft associated 1)

Down-regulated or lower (10):
ABCA5, ARHGAP19, AURKA, CTNNA1, EDDM3B, NTRK2, PLEKHH3, SLC2A6, STAMBP, ZNF83
